Set: CPC017 ASC 24H-obaa-10.0
Species: Homo sapiens
Database: Enrichr library LINCS L1000 Chem Pert
Set type: genes differentially expressed after treatment with a drug or compound
Resource: https://clue.io/

Up-regulated or higher (59):
TANC2, SOX11, OPRM1, BCKDHB, UBR7, ECEL1, AATF, ADRA1A, KAT8, MYO1F, MTMR8, CEP104, WFDC8, DMWD, PRPF4, CRTAP, TMT1A, SLC26A1, CAPN11, TALDO1, CXCR4, RASL10A, GPATCH8, WSB1, PPP1R14B,
ANGPT2, FBLN2, MVB12B, OTOF, CDK10, APEH, JAK3, PARM1, DPF2, MLNR, LAMB4, ADGRG1, LOX, HIP1R, PLCE1, LRTM1, KCNQ2, TAF9B, IFT74, FAM234B, RFPL2, IL16, TBC1D1, ADA, EXT1,
LIG1, RREB1, HUS1, LDB3, ITSN1, WASF3, L1CAM, MBNL1, SPICE1

Down-regulated or lower (51):
CCR9, ABHD5, ARTN, CPNE6, ERG, APOE, CCDC81, HCG4, ADCY2, DBP, RAE1, DENR, AKR1C1, ELOC, CALM1, CEP83, CROCC, MIR9-1HG, IGFBP1, ACOX1, ARAP2, BABAM2, GHITM, NALF2, CRLF2,
CCL5, CENPM, CRCT1, RECK, IKBKE, CDH2, ADGRE5, DRD1, NTRK2, CHRNG, APOOL, ARRB2, ERAP1, BBX, C6orf62, EHMT1, BTBD3, HRH3, IMPDH1, CD7, ARHGAP25, ACTC1, DYRK2, DCAF6, IKBKB,
CHD3
